hydroflumethiazide-1851
Homo sapiens, Harmonizome dataset CMAP Signatures of Differentially Expressed Genes for Small Molecules

Set type: small molecule perturbation
Association: gene-small molecule associations by differential expression of gene following small molecule perturbation
Measurement: gene expression by microarray

Increased expression (99):
- ABHD6 (abhydrolase domain containing 6, acylglycerol lipase)
- ADAM23 (ADAM metallopeptidase domain 23)
- AFF2 (ALF transcription elongation factor 2)
- APOC1 (apolipoprotein C1)
- ARFRP1 (ARF related protein 1)
- ARHGAP1 (Rho GTPase activating protein 1)
- BACE1 (beta-secretase 1)
- BAZ1B (bromodomain adjacent to zinc finger domain 1B)
- BBS9 (Bardet-Biedl syndrome 9)
- BGN (biglycan)
- BICD1 (BICD cargo adaptor 1)
- BMP15 (bone morphogenetic protein 15)
- CBL (Cbl proto-oncogene)
- CD59 (CD59 molecule (CD59 blood group))
- CDC42BPA (CDC42 binding protein kinase alpha)
- CEP295 (centrosomal protein 295)
- CES3 (carboxylesterase 3)
- CSF1 (colony stimulating factor 1)
- CSF2RA (colony stimulating factor 2 receptor subunit alpha)
- CTSH (cathepsin H)
- CUL3 (cullin 3)
- CYB561 (cytochrome b561)
- DCTN2 (dynactin subunit 2)
- DRD2 (dopamine receptor D2)
- DSTYK (dual serine/threonine and tyrosine protein kinase)
- EPB41L2 (erythrocyte membrane protein band 4.1 like 2)
- ERN2 (endoplasmic reticulum to nucleus signaling 2)
- FN1 (fibronectin 1)
- FOSL2 (FOS like 2, AP-1 transcription factor subunit)
- GNRH1 (gonadotropin releasing hormone 1)
- GOLGA2 (golgin A2)
- GSDME (gasdermin E)
- HDAC7 (histone deacetylase 7)
- HSDL2 (hydroxysteroid dehydrogenase like 2)
- ICOSLG (inducible T cell costimulator ligand)
- IQSEC1 (IQ motif and Sec7 domain ArfGEF 1)
- KCNA3 (potassium voltage-gated channel subfamily A member 3)
- KDM5C (lysine demethylase 5C)
- KIF1A (kinesin family member 1A)
- L3MBTL1 (L3MBTL histone methyl-lysine binding protein 1)
- LAMB2 (laminin subunit beta 2)
- LILRB3 (leukocyte immunoglobulin like receptor B3)
- LPCAT4 (lysophosphatidylcholine acyltransferase 4)
- MAGED2 (MAGE family member D2)
- MAL (mal, T cell differentiation protein (MAL blood group))
- MC1R (melanocortin 1 receptor)
- MCC (MCC regulator of Wnt signaling pathway)
- MLLT10 (MLLT10 histone lysine methyltransferase DOT1L cofactor)
- MRNIP (MRN complex interacting protein)
- MRTFA (myocardin related transcription factor A)
- MTCL2 (microtubule crosslinking factor 2)
- MTMR3 (myotubularin related protein 3)
- MTNAP1 (mitochondrial nucleoid associated protein 1)
- MYO1B (myosin IB)
- MYOF (myoferlin)
- NF1 (neurofibromin 1)
- NFAT5 (nuclear factor of activated T cells 5)
- NFKB2 (nuclear factor kappa B subunit 2)
- NIPAL3 (NIPA like domain containing 3)
- NPC1 (NPC intracellular cholesterol transporter 1)
- NRG2 (neuregulin 2)
- PADI1 (peptidyl arginine deiminase 1)
- PAFAH2 (platelet activating factor acetylhydrolase 2)
- PDAP1 (PDGFA associated protein 1)
- PENK (proenkephalin)
- PEX5 (peroxisomal biogenesis factor 5)
- PLAA (phospholipase A2 activating protein)
- PLAT (plasminogen activator, tissue type)
- PLCD1 (phospholipase C delta 1)
- PLSCR3 (phospholipid scramblase 3)
- PPFIA4 (PPFI scaffold protein A4)
- PPIL2 (peptidylprolyl isomerase like 2)
- PPM1A (protein phosphatase, Mg2+/Mn2+ dependent 1A)
- PPP3R1 (protein phosphatase 3 regulatory subunit B, alpha)
- PRICKLE3 (prickle planar cell polarity protein 3)
- PRMT2IP (PRMT2 interacting protein)
- PROS1 (protein S)
- PTGDS (prostaglandin D2 synthase)
- RASA3 (RAS p21 protein activator 3)
- RHOB (ras homolog family member B)
- RPL5 (ribosomal protein L5)
- RRAGB (Ras related GTP binding B)
- SFTPC (surfactant protein C)
- SIGLEC7 (sialic acid binding Ig like lectin 7)
- SLC12A8 (solute carrier family 12 member 8)
- SLC7A11 (solute carrier family 7 member 11)
- SLCO3A1 (solute carrier organic anion transporter family member 3A1)
- SNTB1 (syntrophin beta 1)
- SOX15 (SRY-box transcription factor 15)
- SRCAP (Snf2 related CREBBP activator protein)
- ST8SIA3 (ST8 alpha-N-acetyl-neuraminide alpha-2,8-sialyltransferase 3)
- STMN1 (stathmin 1)
- TAF6L (TATA-box binding protein associated factor 6 like)
- TNFRSF11B (TNF receptor superfamily member 11b)
- TSC22D4 (TSC22 domain family member 4)
- TSPYL2 (TSPY like 2)
- UBIAD1 (UbiA prenyltransferase domain containing 1)
- ZNF43 (zinc finger protein 43)
- ZNF696 (zinc finger protein 696)

Decreased expression (99):
KATNBL1, MDM4, TULP4, IKZF5, ZNF134, S100A12, C2CD2, KLHL26, NCKAP1L, BIN3, TOLLIP, AUP1, DNAJC1, ACYP2, RPS6KA4, AAR2, LXN, ASB6, WWC2, RARS1, MX2, UBE2O, PGM3, SUPT3H, ZNF804A,
WT1-AS, MYBL1, PPIP5K2, EMC9, IRAK4, DZANK1, MUM1, ABHD18, NTHL1, GIN1, FEM1C, CENPT, TEC, PIP4K2C, RFNG, MBTD1, RIGI, MON1B, SEM1, PIBF1, BSCL2, SLC12A6, RNF113A, AMIGO2, HDAC3,
DAAM1, COQ4, KRABD4, HELZ, TTF2, SLC27A5, MPDU1, PJA1, ZFYVE16, CINP, SUV39H1, RIC8B, ARHGEF3, COX6B1, TRIM25, TRAPPC6A, SLC29A3, GALK2, PTDSS2, ZNF302, BMAL2, CDK9, DNAJC3, CHEK1, RNF2,
WDR19, VILL, SRD5A3, CHST10, MTCH2, MED9, PPDPF, CHMP6, MPI, CYB5R1, AP5S1, IFITM3, TUBA3C, MBTPS2, RASSF1, LGR4, DNAJC7, MAPK3, DEF8, CD302, MS4A6A, GLTP, GPATCH3, CHST2
